BRD-A45498368_WYE-125132_SKBR3_3_h_0.04_um
Homo sapiens, Harmonizome dataset LINCS L1000 CMAP Signatures of Differentially Expressed Genes for Small Molecules

Set type: small molecule perturbation
Association: gene-small molecule associations by differential expression of gene following small molecule perturbation
Measurement: gene expression by L1000 assay

Increased expression (46):
- GCLC (glutamate-cysteine ligase catalytic subunit)
- TRH (thyrotropin releasing hormone)
- MAFB (MAF bZIP transcription factor B)
- KRT5 (keratin 5)
- DEPP1 (DEPP autophagy regulator 1)
- ALDH5A1 (aldehyde dehydrogenase 5 family member A1)
- PITPNC1 (phosphatidylinositol transfer protein cytoplasmic 1)
- MREG (melanoregulin)
- CFI (complement factor I)
- SYNM (synemin)
- MAOB (monoamine oxidase B)
- ABLIM1 (actin binding LIM protein 1)
- PECR (peroxisomal trans-2-enoyl-CoA reductase)
- AZGP1 (alpha-2-glycoprotein 1, zinc-binding)
- MUC5B (mucin 5B, oligomeric mucus/gel-forming)
- CPM (carboxypeptidase M)
- MYBPC1 (myosin binding protein C1)
- CYP3A5 (cytochrome P450 family 3 subfamily A member 5)
- CRIP1 (cysteine rich protein 1)
- RAMP1 (receptor activity modifying protein 1)
- MSX1 (msh homeobox 1)
- GNLY (granulysin)
- TACSTD2 (tumor associated calcium signal transducer 2)
- SERPINB5 (serpin family B member 5)
- DMD (dystrophin)
- 1060P11.3
- KRT17 (keratin 17)
- HOMER2 (homer scaffold protein 2)
- SLC29A1 (solute carrier family 29 member 1 (Augustine blood group))
- TSPAN4 (tetraspanin 4)
- DRC9 (dynein regulatory complex subunit 9)
- SCGB2A1 (secretoglobin family 2A member 1)
- CRYBG1 (crystallin beta-gamma domain containing 1)
- RASGRP1 (RAS guanyl releasing protein 1)
- LYPD1 (LY6/PLAUR domain containing 1)
- DST (dystonin)
- HLA-DQA1 (major histocompatibility complex, class II, DQ alpha 1)
- ALDH1L1 (aldehyde dehydrogenase 1 family member L1)
- PDGFC (platelet derived growth factor C)
- PDGFD (platelet derived growth factor D)
- ANO1 (anoctamin 1)
- TPD52L1 (TPD52 like 1)
- PEG3 (paternally expressed 3)
- IGFBP2 (insulin like growth factor binding protein 2)
- GSAP (gamma-secretase activating protein)
- IFITM1 (interferon induced transmembrane protein 1)

Decreased expression (16):
CCND2 CDC25A CNN3 DEGS1 DHCR24 FBXO28 FOLR1 HBEGF JMJD6 NVL NXT1 PIP PLAC8 RAD23B TOX3 ZBTB18
